Organism: Homo sapiens
Source: BioGRID ORCS
Library: GECKO v2 (CRISPRn, knockout, Cas9)
Format: Pool, negative selection
Genes scored: 20914
Analysis: MaGeCK
Hit criterion: Score.1 (Log2FC) < 0.0 AND Score.2 (FDR) < 0.05
Study: Ugalde AP (2022), PMID 36124427

Hits (103):
- WASHC3 (WASH complex subunit 3): Log2FC -0.0477
- PCDHGA10 (protocadherin gamma subfamily A, 10): Log2FC -0.102
- PCDHGA11 (protocadherin gamma subfamily A, 11): Log2FC -0.102
- PCDHGA8 (protocadherin gamma subfamily A, 8): Log2FC -0.102
- PCDHGB7 (protocadherin gamma subfamily B, 7): Log2FC -0.102
- PCDHGB2 (protocadherin gamma subfamily B, 2): Log2FC -0.102
- CT47A12 (cancer/testis antigen family 47 member A12): Log2FC -0.106
- CT47A2 (cancer/testis antigen family 47 member A2): Log2FC -0.106
- CT47A10 (cancer/testis antigen family 47 member A10): Log2FC -0.106
- CT47A1 (cancer/testis antigen family 47 member A1): Log2FC -0.106
- CT47A11 (cancer/testis antigen family 47 member A11): Log2FC -0.106
- CT47A3 (cancer/testis antigen family 47 member A3): Log2FC -0.106
- CT47A7 (cancer/testis antigen family 47 member A7): Log2FC -0.106
- CT47A8 (cancer/testis antigen family 47 member A8): Log2FC -0.106
- CT47A9 (cancer/testis antigen family 47 member A9): Log2FC -0.106
- CT47A4 (cancer/testis antigen family 47 member A4): Log2FC -0.106
- CT47A5 (cancer/testis antigen family 47 member A5): Log2FC -0.106
- CT47A6 (cancer/testis antigen family 47 member A6): Log2FC -0.106
- MED12 (mediator complex subunit 12): Log2FC -0.108
- PCDHGA9 (protocadherin gamma subfamily A, 9): Log2FC -0.113
- PCDHGA3 (protocadherin gamma subfamily A, 3): Log2FC -0.121
- USP17L22 (ubiquitin specific peptidase 17 like family member 22): Log2FC -0.124
- USP17L20 (ubiquitin specific peptidase 17 like family member 20): Log2FC -0.124
- USP17L18 (ubiquitin specific peptidase 17 like family member 18): Log2FC -0.124
- USP17L11 (ubiquitin specific peptidase 17 like family member 11): Log2FC -0.124
- USP17L17 (ubiquitin specific peptidase 17 like family member 17): Log2FC -0.124
- PCDHGB4 (protocadherin gamma subfamily B, 4): Log2FC -0.127
- USP17L19 (ubiquitin specific peptidase 17 like family member 19): Log2FC -0.128
- USP17L21 (ubiquitin specific peptidase 17 like family member 21): Log2FC -0.128
- USP17L12 (ubiquitin specific peptidase 17 like family member 12): Log2FC -0.128
- PCDHGB3 (protocadherin gamma subfamily B, 3): Log2FC -0.13
- PCDHGC3 (protocadherin gamma subfamily C, 3): Log2FC -0.133
- PCDHGA7 (protocadherin gamma subfamily A, 7): Log2FC -0.138
- PCDHGA1 (protocadherin gamma subfamily A, 1): Log2FC -0.138
- PCDHGA6 (protocadherin gamma subfamily A, 6): Log2FC -0.138
- PCDHGB6 (protocadherin gamma subfamily B, 6): Log2FC -0.138
- PCDHGA2 (protocadherin gamma subfamily A, 2): Log2FC -0.138
- PCDHGB1 (protocadherin gamma subfamily B, 1): Log2FC -0.138
- PCDHGA5 (protocadherin gamma subfamily A, 5): Log2FC -0.138
- PCDHGC5 (protocadherin gamma subfamily C, 5): Log2FC -0.138
- GAGE12B (G antigen 12B): Log2FC -0.147
- GAGE7 (G antigen 7): Log2FC -0.147
- GAGE6 (G antigen 6): Log2FC -0.147
- GAGE5 (G antigen 5): Log2FC -0.147
- GAGE13 (G antigen 13): Log2FC -0.147
- GAGE12I (G antigen 12I): Log2FC -0.147
- GAGE12G (G antigen 12G): Log2FC -0.147
- GAGE2B (G antigen 2B): Log2FC -0.147
- GAGE2E (G antigen 2E): Log2FC -0.147
- GAGE2D (G antigen 2D): Log2FC -0.147
- GAGE2C (G antigen 2C): Log2FC -0.147
- GAGE12D (G antigen 12D): Log2FC -0.147
- GAGE12C (G antigen 12C): Log2FC -0.147
- GAGE1 (G antigen 1): Log2FC -0.147
- GAGE12E (G antigen 12E): Log2FC -0.147
- GAGE12F (G antigen 12F): Log2FC -0.147
- PCDHGA12 (protocadherin gamma subfamily A, 12): Log2FC -0.152
- PCDHGC4 (protocadherin gamma subfamily C, 4): Log2FC -0.152
- USP17L28 (ubiquitin specific peptidase 17 like family member 28): Log2FC -0.152
- USP17L30 (ubiquitin specific peptidase 17 like family member 30): Log2FC -0.152
- USP17L29 (ubiquitin specific peptidase 17 like family member 29): Log2FC -0.152
- USP17L24 (ubiquitin specific peptidase 17 like family member 24): Log2FC -0.152
- USP17L25 (ubiquitin specific peptidase 17 like family member 25): Log2FC -0.152
- USP17L27 (ubiquitin specific peptidase 17 like family member 27): Log2FC -0.152
- USP17L26 (ubiquitin specific peptidase 17 like family member 26): Log2FC -0.152
- MAP3K4 (mitogen-activated protein kinase kinase kinase 4): Log2FC -0.193
- BOLA2 (bolA family member 2): Log2FC -0.198
- BOLA2B (bolA family member 2B): Log2FC -0.198
- NONO (non-POU domain containing octamer binding): Log2FC -0.219
- SETD1B (SET domain containing 1B, histone lysine methyltransferase): Log2FC -0.227
- BTN2A1 (butyrophilin subfamily 2 member A1): Log2FC -0.235
- RRAGA (Ras related GTP binding A): Log2FC -0.274
- SLC66A1 (solute carrier family 66 member 1): Log2FC -0.288
- TM2D2 (TM2 domain containing 2): Log2FC -0.303
- JUN (Jun proto-oncogene, AP-1 transcription factor subunit): Log2FC -0.31
- STAG2 (STAG2 cohesin complex component): Log2FC -0.325
- DTYMK (deoxythymidylate kinase): Log2FC -0.341
- SLC12A9 (solute carrier family 12 member 9): Log2FC -0.347
- OSR2 (odd-skipped related transciption factor 2): Log2FC -0.379
- CCZ1B (CCZ1B vacuolar protein trafficking and biogenesis associated): Log2FC -0.379
- ARHGAP17 (Rho GTPase activating protein 17): Log2FC -0.383
- DCUN1D3 (defective in cullin neddylation 1 domain containing 3): Log2FC -0.389
- CCDC22 (CCC complex scaffolding subunit CCDC22): Log2FC -0.389
- CCNC (cyclin C): Log2FC -0.391
- AXL (AXL receptor tyrosine kinase): Log2FC -0.396
- VPS26A (VPS26 retromer complex component A): Log2FC -0.399
- SPEN (spen family transcriptional repressor): Log2FC -0.404
- ARPC2 (actin related protein 2/3 complex subunit 2): Log2FC -0.414
- COMMD2 (COMM domain containing 2): Log2FC -0.431
- ADAR (adenosine deaminase RNA specific): Log2FC -0.431
- COMMD3 (COMM domain containing 3): Log2FC -0.436
- VPS35 (VPS35 retromer complex component): Log2FC -0.448
- SOCS3 (suppressor of cytokine signaling 3): Log2FC -0.453
- COMMD3-BMI1 (COMMD3-BMI1 readthrough): Log2FC -0.458
- PSIP1 (PC4 and SRSF1 interacting protein 1): Log2FC -0.482
- CTSL (cathepsin L): Log2FC -0.635
- ARL8B (ARF like GTPase 8B): Log2FC -0.543
- STRAP (serine/threonine kinase receptor associated protein): Log2FC -0.55
- SPNS1 (SPNS lysolipid transporter 1, lysophospholipid): Log2FC -0.639
- VPS29 (VPS29 retromer complex component): Log2FC -0.689
- UNC50 (unc-50 inner nuclear membrane RNA binding protein): Log2FC -0.704
- PLAC8 (placenta associated 8): Log2FC -0.96
- ACE2 (angiotensin converting enzyme 2): Log2FC -1.92

Screen: Decreased resistance to virus in Calu1-ACE2, SARS-CoV-2 Spike‐Δ19 protein pseudotyped lentivirus 25.0 %
A CRISPR/Cas9 genome-wide screen was carried out to identify novel host factors for SARS-CoV-2 entry.  A cellular model was used involving Calu-1 cells overexpressing ACE2 and a SARS-CoV-2 Spike-delta 19 protein pseudotyped lentivirus.
Cells: Calu1-ACE2 (Lung Cancer Cell Line)
Setup: Virus Exposure, 6 Days, SARS-CoV-2 Spike‐Δ19 protein pseudotyped lentivirus 25.0 %
Phenotype: viability
